CPC006 HEPG2 6H-ro 28-1675 ?-160.0
Homo sapiens, Enrichr library LINCS L1000 Chem Pert

Set type: genes differentially expressed after treatment with a drug or compound
Resource: https://clue.io/

Up-regulated or higher (85):
ADAMTS7 ADH5 ADRA2A AKR1B1 ALPG AP2S1 ARHGAP35 ARID5B ARSD ATP11A ATP2B3 ATP5F1D AVP B4GALT4 BCLAF1 BTBD7 C11orf71 CA14 CACNG4 CACNG5 CALU CAPN10 CCDC59 CCKBR CCL25
CCR9 CEP104 CEP76 CHD8 CLN8 CPD CYLD CYP51A1 DCAF11 DCTD DGCR11 DHRS7 EIF1AX ELF5 EN1 FAIM FAM120A FAM149B1 FBXL12 FGA FLJ42627 GABRB3 GK2 GLO1 GLP2R
GOLGA1 H2BC4 HCG4B HDAC6 HEMK1 HK2 HNF4G HOMER2 HOXB8 HSPH1 HUS1 IFNGR1 JPT2 KIF5C KIRREL1 KRT12 LAP3 MELK MKNK1 NPHP4 PAGR1 PAX4 PHGDH PLCE1 PRCP
PTPRF RNGTT SIRT3 SLC35A1 SLC5A6 SMNDC1 SPAG7 TAF1A TAX1BP1 UTP14A

Down-regulated or lower (45):
- EVA1B (eva-1 homolog B)
- BZW1 (basic leucine zipper and W2 domains 1)
- BDH1 (3-hydroxybutyrate dehydrogenase 1)
- PLXNA1 (plexin A1)
- RIMS2 (regulating synaptic membrane exocytosis 2)
- NQO2 (N-ribosyldihydronicotinamide:quinone dehydrogenase 2)
- EXT2 (exostosin glycosyltransferase 2)
- ANK2 (ankyrin 2)
- ATP2B1 (ATPase plasma membrane Ca2+ transporting 1)
- CYP3A43 (cytochrome P450 family 3 subfamily A member 43)
- AHNAK (AHNAK nucleoprotein)
- DNAH3 (dynein axonemal heavy chain 3)
- HFE (homeostatic iron regulator)
- APLNR (apelin receptor)
- ZNF443 (zinc finger protein 443)
- AAK1 (AP2 associated kinase 1)
- SGF29 (SAGA complex associated factor 29)
- CDK4 (cyclin dependent kinase 4)
- GINS3 (GINS complex subunit 3)
- CNOT4 (CCR4-NOT transcription complex subunit 4)
- ZNF821 (zinc finger protein 821)
- BPIFA1 (BPI fold containing family A member 1)
- RPL18 (ribosomal protein L18)
- SPINK2 (serine peptidase inhibitor Kazal type 2)
- ADA (adenosine deaminase)
- FAM174B (family with sequence similarity 174 member B)
- NGRN (neugrin, neurite outgrowth associated)
- COPB2 (coat protein complex I subunit beta 2)
- LST1 (leukocyte specific transcript 1)
- IGFBP1 (insulin like growth factor binding protein 1)
- CBX8 (chromobox 8)
- RNMT (RNA guanine-7 methyltransferase)
- DCAF7 (DDB1 and CUL4 associated factor 7)
- SRC (SRC proto-oncogene, non-receptor tyrosine kinase)
- SLC35F6 (solute carrier family 35 member F6)
- ATP2C1 (ATPase secretory pathway Ca2+ transporting 1)
- STAT3 (signal transducer and activator of transcription 3)
- NOS2 (nitric oxide synthase 2)
- ADD3 (adducin 3)
- CCND3 (cyclin D3)
- VCAN (versican)
- HGF (hepatocyte growth factor)
- ARPC2 (actin related protein 2/3 complex subunit 2)
- LDAH (lipid droplet associated hydrolase)
- ZNF83 (zinc finger protein 83)
